Gene set: BRD-K20285085_R406_HT29_24.0_h_10.0_um
Species: Homo sapiens
Database: Harmonizome dataset LINCS L1000 CMAP Signatures of Differentially Expressed Genes for Small Molecules
Set type: small molecule perturbation
Association: gene-small molecule associations by differential expression of gene following small molecule perturbation
Measurement: gene expression by L1000 assay

Increased expression (102):
1060P11.3, ABLIM1, ACSL5, AKR1C3, ALOX5AP, ANKRD10, ANXA4, ASS1, BBOX1, C14orf132, CA12, CALML4, CAT, CD93, CDH17, CFTR, CRABP2, CYP3A5, DAB2, DAPK1, DDX3Y, DEPP1, DHRS3, DNAJB2, DOK5,
EDN1, EFNA1, EIF1AY, ERBB2, ERBB3, F13A1, FOXO4, FXYD3, GLRX, GSTK1, H2BC5, HBP1, HLA-E, HNMT, IFI27, IFI44L, IFI6, IL32, INAVA, IRF9, ISG15, ITGB4, KCNJ2, KDM5D, KLF5,
MKRN1, MTMR11, MVP, MYO6, NIPSNAP1, NMRK1, NOP53, NUPR1, PBXIP1, PCK1, PDZK1IP1, PLA1A, PLCB4, PLEKHA5, PPFIBP2, PRUNE2, PSMB8, PYCARD, RAP1GAP, RASGRP1, RASSF2, RCBTB2, RNASE1, RPS4Y1, RSRP1,
RTN2, SCGB1D2, SCGB2A1, SCNN1A, SEL1L3, SELENBP1, SFTPA2, SH3BGRL, SLC4A4, SLC6A8, SOX4, SPATA20, SPINK1, STAT6, SULT1C2, TMEM176B, TOX, TOX3, TPP1, TRAPPC6A, TST, USH1C, WDR13, WDR45, WDTC1,
ZKSCAN1, ZNF580

Decreased expression (117):
ABCE1, ADCY3, ADK, AMD1, APOBEC3B, ATF3, BLMH, BZW1, C1QBP, CCNA2, CDC25A, CDC6, CDCA4, CENPA, CENPF, CENPN, CENPU, COCH, COL6A2, COQ2, CPE, CSE1L, CSRP2, CTNNAL1, CTPS1,
CXCL12, CXCL8, CYTL1, DKK1, DLC1, DLGAP5, DNAJC9, DTL, DUSP4, EIF4E, EIF4EBP1, EIF5A, ELK3, ELOVL5, EMP1, ENOSF1, EPCAM, EXO1, FAM216A, FASN, FOSL1, G0S2, GAL, GINS2, GPN3,
GTPBP4, HAT1, HIGD1A, HOMER1, HSPA14, ID1, IDI1, IFRD2, IL13RA2, IL6ST, KIF14, LAPTM4B, LTF, MAD2L1, MAK16, MCM10, MCUR1, MMP3, NAMPT, NIBAN1, NME1, NUP98, ODC1, PAICS, PARP2,
PBK, PHLDA1, PHLDA2, PLK1, PNO1, POLE2, POLR3K, PPAT, PPIF, PRIM1, PRKAR2B, PRMT1, RAD23B, RPP40, RRP15, RRS1, RTN1, SACS, SEH1L, SHCBP1, SMC2, SNRPD1, SPC25, SRM, SRPX,
SRSF3, STEAP1, TACC3, TMEM158, TNC, TPX2, TRA2B, TSPAN4, TUBB2A, UBE2E3, UBE2S, UCHL1, UCHL3, USP1, VRK1, XIST, YES1
